# CRCGN015_HEPG2_48H:C11

Organism: Homo sapiens
Source: Harmonizome dataset Carcinogenome Chemical Perturbation Carcinogenicity Signatures
Set type: small molecule perturbation
Association: gene-small molecule perturbation associations by differential expression of gene following small molecule perturbation
Measurement: gene expression by L1000 assay

cimetidine 33.32 um perturbation at 48 h in HEPG2 (Carcinogenome)

Increased expression (33):
PLEKHJ1, PIP4K2B, LASP1, WDR7, CWC25, CCDC86, PCGF2, PSMB3, CASC3, ZNF280A, FAM184A, AMT, VAPA, RNPS1, MED24, CPED1, GSK3A, CSTF3, TIMM9, MRGBP, GSTM5, NPTN, TBXA2R, CAPNS1, TOMM40,
ATP5F1A, GSTA4, MRPL4, NR0B2, LOC100533997, COPS4, MOSPD3, ARHGAP24

Decreased expression (23):
- CXADR (CXADR cell adhesion molecule)
- MRPS16 (mitochondrial ribosomal protein S16)
- RECQL (RecQ like helicase)
- PROM1 (prominin 1)
- ERGIC2 (ERGIC and golgi 2)
- DNM1L (dynamin 1L)
- GOLT1B (golgi transport 1B)
- YARS2 (tyrosyl-tRNA synthetase 2)
- TES (testin LIM domain protein)
- MT1X (metallothionein 1X)
- LPGAT1 (lysophosphatidylglycerol acyltransferase 1)
- CCDC91 (coiled-coil domain containing 91)
- CSRP2 (cysteine and glycine rich protein 2)
- INTS13 (integrator complex subunit 13)
- THBS4 (thrombospondin 4)
- DPYSL2 (dihydropyrimidinase like 2)
- SPOCK1 (SPARC (osteonectin), cwcv and kazal like domains proteoglycan 1)
- JPT2 (Jupiter microtubule associated homolog 2)
- BHLHE41 (basic helix-loop-helix family member e41)
- PLAAT3 (phospholipase A and acyltransferase 3)
- TFPI2 (tissue factor pathway inhibitor 2)
- TM9SF3 (transmembrane 9 superfamily member 3)
- DERL1 (derlin 1)
